Silenced gene: POLR1A
Species: Homo sapiens
Database: CM4AI KOLF21J CRISPRi Gene Perturbation Atlas, Harmonizome

Up-regulated genes (258):
ZBTB9, RTN4, THBD, SPX, CRTAP, FAM90A1, CNTN3, FIMP1, COL20A1, PTK6, CELF4, GOLGA6B, FTCD, TRPM1, SFRP4, CPN1, EPO, RFC3, MPZ, ACSL6, SCIN, SAMD15, APOL4, SPRN, CD28,
TLE6, ADAMTS9, BCL3, AFTPH, ANGPT2, C10orf90, CEP120, COCH, PKD2L1, VCX3B, GALNT15, WNT9B, SLC17A1, ZNF491, UTS2R, F2, EMP3, FAM209A, LPAR3, CD82, FKBP1A, ADAP1, XKR3, CD79A, SLC35D3,
AP3B1, BRCC3, BTNL8, ATF5, C19orf38, PRDM7, ABCC10, ZBTB16, OSGIN1, OR1L8, CD36, HRH3, NKX3-2, MSX1, PQBP1, FAM240C, PIP, UPB1, CCDC197, MRPL53, FGFBP2, CD34, LRRTM2, SLITRK3, GREM1,
MUC16, ZFP92, SFTPB, EVPLL, SLC2A5, METTL16, SAPCD1, REG1A, VSTM2B, CMTM5, PSORS1C2, RBP5, FUT6, DNAH1, CARD16, TEX54, GPR37L1, ANKRD28, C9orf152, LIPC, KIAA2012, UBQLNL, NOTCH2NLB, NAT16, TTLL6,
CCDC187, KCNJ4, TOR1AIP2, UNC45B, MAPK11, DCDC2B, TSNARE1, EFCAB7, FBXO15, SPDYE9, PPP1R27, MUC5B, ZNF470, NR4A2, MUC13, PCDHB4, PDCD6, EEF1E1, IL23R, FAM186A, HAP1, FHIP2A, NDUFB11, BMS1, JOSD2,
RSPH1, TNFSF13, GPX5, HORMAD2, XCL1, PIAS1, CATSPERQ, EEPD1, VWF, LYPD5, CTXN3, ORM1, VEZF1, NXPH3, GH2, MEOX1, MRPL10, TSPAN3, GPR62, C12orf42, VSTM1, HPR, TPPP2, SPRR2A, SGCG,
SLC2A11, OXGR1, LPO, RP1L1, MUSTN1, SERPINB4, KLK14, C6orf58, GNG13, SPAG8, THSD8, LRRC15, CD68, SPATS1, C4orf50, ONECUT3, AMBP, H2BC8, TEX53, ZMYND15, PGLYRP1, PCDHGC3, ARHGAP36, AREL1, SPAM1,
SMIM18, SPATA31G1, LRRC72, ZC3HAV1, H2AC1, SCNN1G, TSPAN19, CHD6, TIMM9, SCG2, OCM, B3GNT3, NACC2, SAMD7, TMEM190, VARS2, PBX1, LMX1B, FAM151A, LGI4, GPR33, FIGN, HLA-DMA, GALP, GRXCR1,
NLRP10, PJA1, DNAI2, PARP15, C2CD2L, SLC17A7, RAI2, STOML2, CRTAC1, ARHGAP27, ADAMTSL5, PARP3, CALY, COL9A2, IGSF22, CDH17, GMFG, TTC16, MAGIX, CFAP45, HMGCLL1, DYNC1H1, GABRR2, TVP23C, LST1,
UCN, CA7, NTSR1, HINFP, ADGRB1, RASGRP1, ADAM33, FNDC8, SLC35B2, SH3BGRL, GAD2, NANOGP8, OPRK1, TMPRSS4, SLC2A4RG, FETUB, OR8G5, VPS35L, NGEF, LRRC55, CHST5, GAGE12H, EGR3, POF1B, SLC30A7,
CARMIL3, GOLGA6L7, HNF1B, IRX4, KCNMB1, RAD51AP2, CAGE1, CD22
